Organism: Homo sapiens
Source: BioGRID ORCS
Library: Avana (CRISPRn, knockout, Cas9)
Format: Pool, negative selection
Genes scored: 17670
Analysis: CERES
Hit criterion: Score.2 (FDR) < 0.05
Study: Meyers RM (2017), PMID 29083409

Hits (1872):
SS18L2, SARS1, RAN, BUB3, RPS20, CCT3, YRDC, EEF2, DONSON, DPAGT1, TBC1D3C, RFC3, KIF18A, SNRNP200, ATP1A1, RRM2, HNRNPK, CDC16, RPL12, CDC45, KPNB1, CDC123, ATP6V0C, UTP4, POLR2L,
PLK1, LSM2, PRPF31, ATP6V1B2, PSMD14, RNGTT, MASTL, SNRPD1, CHAF1B, POLR2I, PSMA1, CDC23, WDR82, MIS18A, MMS22L, PSMD7, PFDN2, PSMB3, PSMA6, ATP6V1A, SF3A1, POLR3H, CHEK1, CENPW, AIRIM,
SNRPD2, YARS1, FARSB, ANKLE2, SRSF2, PSMB4, PHF5A, RPL37, RUVBL1, PAFAH1B1, NCBP2, PSMD3, CDK7, EIF2S1, NARS1, DYNLRB1, TOP2A, POLR1C, KIF11, NEDD1, HAUS1, ETF1, SNAPC1, DBR1, KARS1,
RRM1, WEE1, RPAIN, DDB1, ATP6V1F, PCBP1, PSMB6, GINS2, PSMD6, VPS25, RNPC3, EIF1AD, XAB2, SAE1, RPS9, SFPQ, POP5, TRMT112, DDX49, AARS1, ZPR1, CPSF4, SNRPF, PUF60, RPS16,
FAU, NSF, PELP1, RPS13, SMU1, COPB1, CDCA8, PWP2, POLR2J, SF3B4, RPS6, POLR3B, TUBGCP2, NUDT21, LRR1, SRSF7, POLR3A, NOP58, RBM8A, SUPT6H, PSMA2, INTS11, RCC1, URB1, CLTC,
TARS1, TRNT1, PRPF19, RPS11, TRAPPC3, OSGEP, NIP7, PPWD1, TXNL4A, ORC6, UTP15, GUK1, CCT4, SOD1, PCBP2, SF3B5, PSMG4, U2AF1, EIF3CL, SF3B3, GEMIN5, POLD3, MED30, CNOT3, SBDS,
MAK16, PSMA3, MED8, RACK1, RPS29, CIAO3, EIF3A, NOL10, CLNS1A, ACTR1A, SRBD1, NCAPG, CDK1, CDT1, NUP43, ANAPC4, SF3A2, VCP, ZNF830, CDC20, COPS5, TUBB, ANAPC11, POLR2A, ELL,
CDC6, RPL4, POLR2D, RPL27, AURKB, SPC24, PCNA, SNRPA1, WDR43, GRPEL1, RFC2, SNRPE, GSPT1, PSMD4, RPA1, SNRNP25, COPS6, PRPF38B, PPP1R12A, EXOSC8, TBCB, ALG11, CHMP6, RPS19, PDRG1,
PSMA5, ALDOA, LTO1, RSL24D1, CFAP298, TIMELESS, DTYMK, TXN, ESPL1, RPL11, RPL10A, SF1, INTS3, POLR3K, XPO1, COPG1, ATP6V0B, RUVBL2, ZMAT2, TAF1C, PRPF8, NELFB, U2AF2, UBE2I, ARL2,
DHX37, CDIPT, CDC5L, MED11, PRELID1, XRCC6, NUS1, CAPZB, INTS9, LUC7L3, SNU13, CDC27, PRC1, ANAPC2, ISCU, COPB2, TBC1D3H, DDX56, CENPK, PMPCA, PDCD11, RPLP0, EIF2B3, TCP1, POLE,
CTCF, PDCD2, RPL24, PPA1, MTBP, RPP40, SYS1, NCBP1, SMC2, MCM7, DNM2, SAP18, SNRPB, CSNK2B, WBP11, MCM2, TOMM22, DHDDS, SSU72, ALG2, UBE2M, MCM5, NEDD8, SCAP, CHMP5,
DYNC1H1, RPL23, SRSF3, SPOUT1, GGPS1, POLR2B, SNAPC5, HAUS5, DNAJC17, PPP1R2, YKT6, GTF3A, PPP2R1A, RPL14, CNIH4, SEC13, ELOB, MDN1, ARMC7, CKAP5, PKMYT1, DHX33, TRAPPC1, DDX55, RPL9,
EIF3B, CARS1, GPN1, SNW1, DHX15, MCM6, ELP5, POLR2G, MTOR, QARS1, YPEL5, RPP21, GINS1, NAE1, SF3B1, CENPN, BCL2L1, NUF2, ACTL6A, NDC80, CDC42, RPL18, EIF3E, PSMG1, YJU2,
TIMM10, GRB2, MYC, WDR75, DYNC1I2, SPC25, UBTF, FOXD4, UBE2N, NUP85, BUD31, RAE1, CDK9, DTL, ARIH1, RAD51, DMAP1, POLE2, RAD21, DHX8, MTREX, KIN, NFS1, TRAPPC4, UTP20,
RPL3, CENATAC, ZMAT5, PSMC3, ECT2, EIF4A1, POLD1, CDC7, RABGGTA, RPAP2, GRWD1, CRCP, FBL, TSR1, PPP4C, RPL7, ATP6V1G1, PSMB2, BIRC5, EIF3I, HYOU1, RIC1, CFLAR, RPA2, DHPS,
EIF5, MAD2L2, SMN2, PHB2, PRMT5, TOP3A, ELP6, RPS28, IMP3, SUPT5H, RPS15A, POLR2E, SRP14, RBBP8, SSRP1, SON, OIP5, NLE1, RPL32, RACGAP1, NUP133, GPN2, IMP4, POLR1A, RBM22,
PTPN23, SRRM1, PPP6C, MCM4, AK6, PRPF38A, KANSL3, COPS3, PRPF6, CPSF3, BUD23, ZNHIT2, EXOSC4, LYRM4, EFTUD2, DCTN5, BRF2, RAD9A, PSMA4, WDR7, RPAP1, ATP2A2, UBR4, RABGGTB, RRP12,
MCM3, HMGCS1, SLC39A7, RPS8, CWC22, SYMPK, RPP14, MVK, SRSF11, USP36, RTCB, ACTR2, PAK1IP1, WDR77, PRPF3, RPL35, RBM39, TRRAP, ERH, BMS1, SNRPC, PMF1, USPL1, LSM3, CTDP1,
TOMM40, GPS1, CCT2, RPL17, NUP93, POLR2C, DDX42, SASS6, PFDN6, TNPO3, CMTR1, LETM1, EXOSC5, PAXBP1, MSTO1, RFC5, BYSL, HAUS6, SNRNP70, COPA, PRIM1, UBL5, DDX10, NHLRC2, METTL14,
PPP1R8, GTF2B, HSPA9, DDX47, NUP62, CIAO1, RPS18, TONSL, PRPF4, GPN3, RPL31, BRD4, UROD, RMP64, ABCE1, PMPCB, RBBP5, CHD4, SENP6, PRMT1, ARCN1, PPP1R7, EXOSC2, VARS1, IARS1,
CHMP2A, NIFK, WDR18, KRABD5, RBM14, PSMD11, DPH3, GGTLC2, RPL5, SMG5, NAPA, VPS41, NAT10, PTPA, TUT1, ELP1, CMPK1, TBL3, ELP3, MFAP1, TOPBP1, ISY1, NUTF2, HARS1, SDE2,
NMD3, WDR74, UBA2, RPA3, POLR2H, SNAPC3, EXOSC6, SMG6, GTF2A2, TICRR, RPL38, DSN1, SMC3, USP5, UBE2L3, RRN3, VIRMA, SEH1L, TANGO6, NAA50, SNRNP27, DUT, AFG2B, RPL13, ELAC2,
PIK3C3, HSPA5, VPS4B, SLU7, CCAR1, SEPSECS, EIF3G, AQP7, RNPS1, SLC7A6OS, NRDE2, CSTF1, BUB1B, PAM16, GINS3, SNAPC2, MED4, NOP10, RPL8, EMC3, TRIAP1, NXF1, TBCD, HSPE1, DDX41,
CPSF2, RPLP2, EIF4A3, FNTB, LSM7, TARDBP, DDX54, EXOSC10, HNRNPH1, TUBG1, ANKRD20A2P, GTPBP4, THAP1, RPE, SMNDC1, ILF2, SUGT1, HNRNPU, RPP30, HAUS4, BRIX1, HNRNPM, TOE1, EIF3M, FMC1-LUC7L2,
EIF5A, UPF1, CHERP, MARS1, WDR5, TMA16, PSMD13, URM1, NDOR1, EIF3D, VPS28, ST20-MTHFS, CSTF3, SAP30BP, VMA22, KIF23, NOL9, VPS33A, RPL7A, PI4KA, TTC27, MED18, RPL23A, PSMA7, PPP1R10,
CDC73, VMA12, VHL, MED22, HEATR1, CCT5, RPTOR, ZBTB35, EIF2B2, TAF6, RAB6A, ECD, RPN1, SBNO1, SNAP23, SEPHS2, TINF2, PLK4, NOC4L, SNIP1, RBM25, MED6, RPS3A, UFM1, CPSF1,
GARS1, ALG14, VPS18, NUP205, ANAPC15, CDK2, CFAP20, WDR12, PCF11, GOSR2, SPRTN, SACM1L, DAD1, PSMB7, PSMG2, TLN1, SF3B2, PGD, WDR55, CDCA5, MIS12, NOC3L, CIAO2B, PCID2, SART3,
EBNA1BP2, SKA3, H3C15, CPSF6, SEC61A1, BANF1, RPS3, COPZ1, METTL3, CCT8, POLR1B, RPS12, SRSF1, PSMD1, FCF1, THOC5, NAPG, RPS27A, SRP72, KTI12, CCNA2, CUL2, FBXO5, CHAF1A, TFIP11,
TUBGCP5, NOP2, PSMB5, ZBTB17, KRI1, NOL6, GNL2, INTS5, UFD1, RSL1D1, COPE, RPS24, THOC7, PAF1, RAD17, CENPT, NUP88, RAD51D, NCOA4, UTP3, ILF3, RPS25, KRR1, ZNF207, ACTR6,
XPO5, ACTR8, ARHGEF7, PSMB1, COPS8, WARS1, PPARGC1B, EWSR1, BORA, METTL16, EMC7, ADSL, UBE2H, NVL, RIOK1, HINFP, STIL, TPR, INCENP, XRN1, FAM86B1, PABPC1, CCNL1, STRIP1, CRNKL1,
TBCC, RPS17, RPL19, AHCTF1, UBAP1, ELP2, CLP1, ATP6V1E1, SKIC8, TBCA, POP7, CCDC174, PLA2G10, POLR2F, GMPS, CCNH, RBM48, COPS4, NDE1, DDX5, NOB1, MED17, SRP54, HDAC3, PPAN,
CCT6A, PLRG1, TSG101, GBF1, THOC3, RPS2, TRAPPC11, NSA2, IFITM3, ATF4, IPO13, RPS14, SNRPG, RPS5, SHQ1, CUL1, GLE1, EPRS1, NOP16, INTS4, WDHD1, IK, CENPA, DCTN6, TEX10,
WTAP, CHCHD4, RPS7, JAZF1, PYROXD1, DCTN3, NCAPD2, YY1, TSEN54, SYF2, WDR3, AP2S1, NOL7, MAEA, CSE1L, PIK3CA, IPO11, BCLAF1, AQR, PSMC5, COG3, PSMG3, POLR3F, RPS15, RNF4,
AP2M1, RFT1, RNF168, PHB1, SGO1, BRF1, DNAAF10, RANGAP1, ANAPC13, EEF1A1, AFG2A, GAPDH, SF3B6, VPS13D, UBE2C, NUP214, RPL37A, PRRC2A, MMS19, DDX51, HAMP, RCL1, TMEM258, EFL1, TACC3,
ANAPC1, SETD1A, TPX2, SNF8, MVD, MCM3AP, NOP56, STX18, HJURP, MCMBP, POLR2K, GINS4, GTF2H4, ZNF574, EIF2B1, CHMP4B, FAF2, NRF1, NACA, SNRPD3, NAA15, EP400, DNAJC9, CDK11A, CEBPZ,
FEN1, ICE2, UBA5, BAP1, BANP, EFR3A, DPM2, HAUS3, SMC4, TUBGCP4, PAX8, MAT2A, POLD2, LSM6, PABPN1, TERF2, TUBGCP3, SART1, H2BC13, MYBBP1A, MRTO4, PNKP, CTU2, SRP68, NPLOC4,
TRIT1, POLA2, POLR1H, DARS1, RPL27A, CNOT1, POLR1F, PRELID3B, XRN2, UBA3, PARD6B, NPIPA1, UPF2, LSM8, NUP155, TSEN2, RBBP6, CHCHD1, NOP14, UBC, HGS, PES1, GEMIN6, TBC1D3B, SEM1,
RMI1, INTS1, CACTIN, PPIL2, YARS2, NUBP1, GTF3C1, BOP1, EIF4E, HSPD1, BRCA2, ABCF1, RBMXL1, VPS45, GCN1, SMC6, SPCS3, DHX16, VRK1, H2BC11, YEATS4, NUP54, UBR5, ASH1L, THG1L,
SF3A3, KCMF1, CENPE, PAK2, TAF8, GMPPB, GNB1L, UAP1, GTF2E1, SMG1, NSMCE1, SNRNP35, EXOSC7, STX5, XRCC3, EXOSC3, PSMD2, POLR1E, RPL18A, DDX24, TMED7, CIAPIN1, CINP, NCAPG2, FIP1L1,
RGP1, ATR, SNRPB2, E2F3, DERL2, ANAPC5, UQCRH, KRTAP5-7, DDX11, CENPH, DIS3, NUDC, PFN1, PSMC2, SPATA31A6, MIS18BP1, DICER1, SCFD1, SMC5, RPS23, TAMM41, TRAPPC8, TTI1, NUBP2, USP8,
LINC03124, AFG3L2, CHMP7, HNRNPC, WDR70, POLR3E, RBM17, AURKA, ZNG1B, ROMO1, LTV1, ORC1, NSMCE3, SNAPC4, NPEPPS, ACO2, DDX18, YAE1, DR1, ESS2, NFYC, DHX36, RPLP1, GTSE1, CNOT9,
SNUPN, EIF3F, GTF2A1, KLC2, TRAF2, FGF10, AKIRIN2, DHX9, MLST8, ATRIP, USP7, GAK, EIF6, PPP1R15B, EIF2B5, EPOP, PSMD12, COASY, KANSL2, PSMC6, RPF1, ATP6V1D, TFRC, FZR1, TRAPPC5,
NELFA, PSMC1, PKM, RBM19, GTF3C2, DDX59, ZNHIT3, CDC26, SRSF10, CDC37, RHOA, STRN, IPO9, DCTN2, RRS1, SPCS2, WNK1, TAF7, CENPP, HNRNPL, IPO7, NUDT4, POP1, RPL26, DOHH,
TELO2, FOSL2, NHP2, PPIE, GTF2H2C, RGPD6, HSPE1-MOB4, ALG1, VPS51, MED9, WDR26, EIF1, OR1J1, TEN1, CBLL1, DDOST, KAT8, LENG8, TSEN34, TIMM44, RBBP4, H2AC12, PRPF40A, SUGP1, CCNK,
EIF2B4, CLASRP, BDP1, DOLPP1, RNF8, BARD1, EPN3, PPIL4, SETDB1, PSTK, SNRNP40, UTP11, EXOSC1, TIPIN, URI1, MAU2, MED21, PPP1CA, RPL6, RBM28, RPL36, SGF29, SKP1, PPP1R11, NDC1,
RIF1, GPHRA, RAD51C, UBA52, DNM1L, CHMP3, TTI2, CDC40, UBE2G2, NOTCH2NLA, SRP19, RPS19BP1, SRRM2, TICAM2, NOP9, GJA3, EGFR, ZCCHC9, TERF1, PSME1, EXOC3, CTNNBL1, TGS1, CTR9, NUP160,
NOL8, RAC1, AATF, PPY, TBCE, SEC63, SUPT16H, CEP131, ARGLU1, MPHOSPH10, PNN, ALYREF, EIF3H, LSG1, NXT1, TAF2, TGFBRAP1, KAT5, POLR3C, CTPS1, HEMK2, TTK, POLR3D, MYBL2, SFSWAP,
KDM2A, ZNF559, GTF2F2, NUP98, UTP23, PPP6R3, MNAT1, SPDL1, INTS7, FBXO42, MOCS3, PHAX, RIOK2, OTOP1, SMARCB1, MBTPS1, IFITM2, FARSA, SRCAP, TAF1B, GET1, HIRA, KANSL1, NPAT, TXNL4B,
PSMC4, EIF4B, ARPC4, GTF3C6, LOC7795, RPL17-C18orf32, TRAIP, ZC3H18, GFER, ACTB, ARHGAP29, PDAP1, LAMTOR2, NOL11, URB2, MAGOH, NCAPH2, ZNF492, PDPK1, MGAT1, HMGN2, GET3, STRAP, POTEG, MED28,
RAB7A, EMC1, INS, H2BC4, ERCC2, TSPYL5, EEF1G, DRAP1, RSRC2, MRPL45, PPP2CA, LAMTOR4, ZBTB11, EXOC2, CHMP1A, DDX23, LONP1, SMG7, RPL15, TXNRD1, OR1E2, FAM25G, RRP7A, MRGBP, TAF5,
BRCA1, GTF2E2, PTBP1, H2BC6, RARS1, AGAP6, LCE1C, HAUS8, GEMIN4, CEP43, LIG1, ZC3H8, WDR1, RANBP2, NFYB, GTF2H1, TRNAU1AP, MRPL33, CASC3, STAT5A, NPIPA5, TOMM20, RPF2, PDCD6, SLC35B1,
USP37, BTAF1, LSM4, PRKRA, INTS8, RPP38, NUP107, SRF, TPRKB, HUS1, GPX4, HLA-C, GALP, RTRAF, PDCD7, NOM1, REV3L, ANLN, INTS14, UFL1, SEC61G, TIMM13, SPTSSA, H2AC13, COPS2,
MRPS21, CCDC86, GFPT1, ZFC3H1, EEF2KMT, SEC16A, ANKRD11, TPT1, RICTOR, EIF4G2, KLHL11, LAMTOR3, DNAJC8, LARS1, ADAR, DENR, EEFSEC, RTTN, OR7D4, CWC25, ATP6V1C1, GGT1, SRRT, 729574, MYADM,
NCAPD3, DDX21, WWTR1, SDAD1, RTF1, OSTC, RPSA, GEMIN7, MAD2L1, ZNF254, CPNE7, AHCY, BUB1, WDR46, ANKRD49, NRBP1, DDX20, PREB, EIF4G1, RNF20, TNNT2, NUP153, OR1D2, LIMS1, ADAT3,
BTBD9, UBE2S, UTP18, ZNHIT6, GTF3C5, JMJD6, RNMT, MZT1, FLII, COX7C, RNF14, EGLN2, TTF2, RRP15, KATNB1, KDM8, NAGLU, MED1, PXN, PIK3R4, BCAS2, CHTF8, CHORDC1, RRAGC, BUD13,
TUBGCP6, VPS4A, YEATS2, SURF6, ORC4, POT1, PPIL1, ISG20L2, HYPK, RRP1, FDPS, GSTT2B, PSMD8, YJU2B, SUPV3L1, SNRNP48, EMC4, RPP25L, PPP1R1B, EAF1, CYCS, PDCD5, RAD52, DLG1, WBP1L,
AAMP, POP4, TPP2, ACTR1B, NBPF11, CTBP2, ZNF407, ESF1, RPL34, RPL7L1, MEPCE, ARGFX, MARS2, SARS2, TMX2, SIN3A, H2AC4, VPS35, NCAPH, MSL1, TIMM23, RUMY2, PYM1, NOC2L, CTDNEP1,
RNASEH2C, EXOC4, ZNF676, IMPDH2, PCGF2, TIPRL, VMP1, MED26, GTF2H2, RPAP3, SMARCA4, MRPL10, KRTAP4-2, RTF2, NOL12, RTEL1, DDX27, LIN9, LRRC37A3, COG2, KNL1, RNASEH2A, PRPF39, CTC1, SDHD,
NUDCD3, E4F1, TADA3, TMED2, C19orf12, NAA25, THOC1, NAA35, NOPCHAP1, COG4, TAF1D, NR2C2AP, SPTLC1, PNPT1, GOLGA8K, ATP10B, PDCD6IP, BRPF1, C9orf78, WDR25, HECTD1, OR4F4, TTC4, UBXN4, WAC,
UQCRFS1, PTK2, CWC27, ZNF442, CFDP1, ZNF692, ARHGAP23, NSL1, IDH3A, CADM4, HSF1, ALG1L1P, TEAD1, SEC62, CRK, HMGCR, ZC3H13, INTS10, DEK, RCOR1, ZNF317, ACTR10, ADAT2, SEC61B, LSM5,
OLFML3, H2BC14, TRIP12, ALG8, SINHCAF, RBAK-RBAKDN, PABPN1L, GSK3B, NCKAP1, EIPR1, NSMCE4A, RPS27, XRCC5, OR7A17, VPS37A, NUP35, NUP58, SKA1, TRAPPC2L, CEBPB, LSM11, PPP2R3C, U2SURP, ELOA3BP, NOP53,
PISD, OR2T3, CENPX, LSM10, SNRPA, ZFP90, GSDMA, CEP85, TSC2, NSMCE2, PRPF18, NBEAL1, C1D, NFKBIE, MRPL21, BPTF, NFKB2, PPP4R2, ARF4, STN1, LARP1, SLC25A10, COIL, POU5F1B, ICE1,
ORC5, COG1, ZFP69B, SPDYE1, ISCA2, ACIN1, PDE4DIP, VPS29, OR51E1, ANAPC10, CPOX, XRCC2, PRDM10, H2AC20, PDS5A, FERMT2, MRE11, KHDC4, CENPC, RBM42, SAMD4B, EIF2S2, TUBB8, EXOC8, RPL36AL,
SLC38A7, WDR33, MYH9, TMSB10, ATP5MF, RARS2, ZNG1C, ATP5F1E, ATP6V1H, NOLC1, RFC1, DRD5, TOP1, RNF40, PAGR1, FBXW7, DSCR4, SLC38A2, CSK, CCDC59, ATP5F1B, SDC1, ZNF284, TGIF1, TM7SF2,
MAPKAP1, RNF31, PPIA, NSRP1, PGAM1, OGA, EIF2AK4, ITGA3, NBPF3, KCNC3, CXCL14, H2AZ1, WDR88, NFRKB, ARPC3, CA5A, CCND1, TFDP1, EXOC5, DIDO1, TP53RK, RELA, RAD1, ZPBP2, ARRB1,
GOLGA6A, PCNT, NDUFS5, SCAF4, UTP6, NELFE, RHPN2, ZZZ3, H2AC18, CNN2, TRMT5, GEMIN2, RPL41, DDX19B, MIEN1, OR5K2, RBSN, PRP4K, TRPV3, METTL1, OR11H1, FOXD4L6, WDR24, DDX1, OR2M3,
MRPL27, METAP1, IFT70A, ETFB, LIN52, MYO1H, METAP2, RBM4, DAZAP1, SMARCE1, SDHAF2, MTPAP, OR4S1, H3-3A, BHMT2, UTP25, MRPL57, TEDC2, CCDC85B, INTS15, CRIPTO, KRTAP10-9, TFPT, MED20, EDC4,
RPN2, TUBA1C, ATP5PO, GABPA, MRPL43, MRPL53, FXN, RHOQ, ARL5C, SLBP, ORC3, MT2A, PABIR1, RMI2, CCNB1, PC, SAMD4A, WDR4, SLC7A8, PTTG1, ALG12, MARK2, LAMTOR1, THUMPD1, GRK2,
OR2A1, THOC6, OVCA2, VCL, KIF14, CEBPA, E2F6, RFC4, RRP9, USP17L5, SRFBP1, LRRC37B, TTC1, FNTA, NAA20, NASP, CCDC43, MRPS27, TCOF1, DIMT1, TAF12, WRAP53, DDX52, LURAP1L, GTF3C4,
NOS1AP, FUBP1, DPM3, EIF5B, PMVK, CHGA, FAAP24, NDUFAF3, ZNG1E, PTPN11, VPS54, USP39, H3C13, PELO, POTEI, CBX1, JUNB, MED7, CFD, SERBP1, LCMT1, CHKA, ZNF382, BOLA2, CYLD,
CFL1, NIPBL, CEP89, ADNP, ANKRD18A, CCNE1, STARD7, PCYT1A, PSG8, KMT2D, DAXX, MOG, GYS1, BCL9, DNAJA1, ZNF217, DNTTIP2, INO80, ZSCAN20, EEF1B2, RIPK1, ATP5F1D, RSAD1, PRAMEF17, ARL4D,
NUCLEOLIN, PAXIP1, FOXM1, SLC25A3, SCAF1, DDN, RPL30, SRPRA, CTAGE9, FIS1, GPR179, TEPSIN, INTS13, RNASEK, OST4, CCDC12, NDUFAB1, HMGA1, CAP1, UNC50, VPS8, TADA1, POLG2, FOXL2, HOXA3,
CRKL, PHF12, OR8D1, TBP, DDX46, GNL3, ZNF468, YAP1, HSPA14, ATP6V0D1, RBM33, SLX9, MKNK1, SPDYE2, PWP1, CCDC6, TAF10, SYT1, TAF1A, VEZT, DRG1, PRAMEF6, SLC35G6, YTHDC1, SP2,
SPINT2, LIN37, CD2BP2, COX17, FTSJ3, SKP2, TLK2, ZNF174, SLC9B1, FNBP4, NUCB1, SPNS1, MRPS14, CRAMP1, ZNF253, PPP1CB, NAF1, SPINT1, FLOT1, RRP36, SSB, OR1J4, RPL29, MCRS1, ARF6,
INTS2, SREBF1, LTB4R2, MTRNR2L8, RANBP10, SLC7A9, CXXC1, RHEB, TUSC3, EHBP1L1, CHTF18, SRPRB, SOD2, MRPS18B, GP1BB, PPME1, KIFC2, THAP12, MANF, STIMATE-MUSTN1, RBM15, DCTN1

Screen: Cell-essential genes in TEN
To identify gene hits at an FDR < 0.05, ORCS estimated FDRs for the CERES Avana dataset using customized gold-standard positive and negative sets of genes. The custom positive set included genes essential in at least 90% of cell lines in both the CERES Avana dataset (PMID:29083409) and the 10 lines included in Bertomeu et al. (PMID:29038160). The custom negative set included genes essential in zero cell lines from one of the two datasets and in <=10% of the other dataset.
Cells: TEN (Endometrial Cancer Cell Line)
Setup: Timecourse, 21 Days
Phenotype: cell proliferation
